CPC013 VCAP 24H-BRD-U44700465-10.0
Homo sapiens, Enrichr library LINCS L1000 Chem Pert

Set type: genes differentially expressed after treatment with a drug or compound
Resource: https://clue.io/

Up-regulated or higher (56):
- AAGAB (alpha and gamma adaptin binding protein)
- ACHE (acetylcholinesterase (Yt blood group))
- ALDH3B1 (aldehyde dehydrogenase 3 family member B1)
- ANGEL2 (angel homolog 2)
- ANGPT2 (angiopoietin 2)
- ATN1 (atrophin 1)
- ATXN10 (ataxin 10)
- ATXN7L1 (ataxin 7 like 1)
- AURKA (aurora kinase A)
- BABAM2 (BRISC and BRCA1 A complex member 2)
- BLNK (B cell linker)
- BLOC1S1 (biogenesis of lysosomal organelles complex 1 subunit 1)
- BMP1 (bone morphogenetic protein 1)
- BNC2 (basonuclin zinc finger protein 2)
- BTNL3 (butyrophilin like 3)
- BZW2 (basic leucine zipper and W2 domains 2)
- C1orf54 (chromosome 1 open reading frame 54)
- CASKIN2 (CASK interacting protein 2)
- CD164 (CD164 molecule)
- CEP164 (centrosomal protein 164)
- CLCNKB (chloride voltage-gated channel Kb)
- CMPK1 (cytidine/uridine monophosphate kinase 1)
- CNDP2 (carnosine dipeptidase 2)
- COL4A1 (collagen type IV alpha 1 chain)
- CRB1 (crumbs cell polarity complex component 1)
- CREBBP (CREB binding lysine acetyltransferase)
- CROCC (ciliary rootlet coiled-coil, rootletin)
- CSTF2 (cleavage stimulation factor subunit 2)
- DBT (dihydrolipoamide branched chain transacylase E2)
- DLK2 (delta like non-canonical Notch ligand 2)
- DNAH3 (dynein axonemal heavy chain 3)
- DOCK1 (dedicator of cytokinesis 1)
- DPF2 (double PHD fingers 2)
- DTNB (dystrobrevin beta)
- DUSP9 (dual specificity phosphatase 9)
- DYNC1LI2 (dynein cytoplasmic 1 light intermediate chain 2)
- EID1 (EP300 interacting inhibitor of differentiation 1)
- ETF1 (eukaryotic translation termination factor 1)
- GPATCH8 (G-patch domain containing 8)
- GYG2 (glycogenin 2)
- H4C4 (H4 clustered histone 4)
- HDGFL3 (HDGF like 3)
- HESX1 (HESX homeobox 1)
- HIF1A (hypoxia inducible factor 1 subunit alpha)
- INTS3 (integrator complex subunit 3)
- LINC00588 (long independently transcribed non-coding RNA 588)
- LRPAP1 (LDL receptor related protein associated protein 1)
- MLLT11 (MLLT11 transcription factor 7 cofactor)
- NISCH (nischarin)
- PLXNA1 (plexin A1)
- PPP1R17 (protein phosphatase 1 regulatory subunit 17)
- SNX6 (sorting nexin 6)
- TMEM255A (transmembrane protein 255A)
- TRAK2 (trafficking kinesin protein 2)
- XBP1 (X-box binding protein 1)
- ZNF862 (zinc finger protein 862)

Down-regulated or lower (57):
- ABHD6 (abhydrolase domain containing 6, acylglycerol lipase)
- ACLY (ATP citrate lyase)
- ADARB1 (adenosine deaminase RNA specific B1)
- ADCK2 (aarF domain containing kinase 2)
- AHCYL2 (adenosylhomocysteinase like 2)
- ALOX5AP (arachidonate 5-lipoxygenase activating protein)
- AP2S1 (adaptor related protein complex 2 subunit sigma 1)
- APC2 (APC regulator of Wnt signaling pathway 2)
- ATP2B1 (ATPase plasma membrane Ca2+ transporting 1)
- BDH2 (3-hydroxybutyrate dehydrogenase 2)
- BHMT2 (betaine--homocysteine S-methyltransferase 2)
- BMP3 (bone morphogenetic protein 3)
- CALU (calumenin)
- CASP1 (caspase 1)
- CAT (catalase)
- CDC14B (cell division cycle 14B)
- CDK5R1 (cyclin dependent kinase 5 regulatory subunit 1)
- CLEC7A (C-type lectin domain containing 7A)
- CUL9 (cullin 9)
- DLEC1 (DLEC1 cilia and flagella associated protein)
- DOCK6 (dedicator of cytokinesis 6)
- FAM149B1 (family with sequence similarity 149 member B1)
- FLJ42627 (uncharacterized LOC645644)
- GFAP (glial fibrillary acidic protein)
- GM2A (ganglioside GM2 activator)
- GUCY1A2 (guanylate cyclase 1 soluble subunit alpha 2)
- HTR3A (5-hydroxytryptamine receptor 3A)
- IFNA14 (interferon alpha 14)
- IFNW1 (interferon omega 1)
- IGFBP1 (insulin like growth factor binding protein 1)
- IGFBP2 (insulin like growth factor binding protein 2)
- IMPDH1 (inosine monophosphate dehydrogenase 1)
- ITIH4 (inter-alpha-trypsin inhibitor heavy chain 4)
- ITPR1 (inositol 1,4,5-trisphosphate receptor type 1)
- JTB (jumping translocation breakpoint)
- KAT8 (lysine acetyltransferase 8)
- KIF5C (kinesin family member 5C)
- KRT31 (keratin 31)
- LAMP2 (lysosome associated membrane protein 2)
- LMO4 (LIM domain only 4)
- MYL9 (myosin light chain 9)
- NAXD (NAD(P)HX dehydratase)
- NFKBIE (NFKB inhibitor epsilon)
- NOX4 (NADPH oxidase 4)
- NPAS2 (neuronal PAS domain protein 2)
- NPHS1 (NPHS1 adhesion molecule, nephrin)
- NPM1 (nucleophosmin 1)
- NRF1 (nuclear respiratory factor 1)
- NTRK2 (neurotrophic receptor tyrosine kinase 2)
- OXCT1 (3-oxoacid CoA-transferase 1)
- PDIA6 (protein disulfide isomerase family A member 6)
- PPP6R3 (protein phosphatase 6 regulatory subunit 3)
- PRDM5 (PR/SET domain 5)
- STAMBP (STAM binding protein)
- TAX1BP1 (Tax1 binding protein 1)
- TCFL5 (transcription factor like 5)
- YRDC (yrdC N6-threonylcarbamoyltransferase domain containing)
